Organism: Mus musculus
Source: Enrichr library SysMyo Muscle Gene Sets
Set type: genes differentially expressed in disease samples or models against controls
Resource: http://sys-myo.rhcloud.com/

Up-regulated or higher (277):
0610009L18Rik, 1110002E22Rik, 1700001O22Rik, 2310001K24Rik, 2310022A10Rik, 5730455P16Rik, A430046D13Rik, Abcc9, Actn3, Adprhl1, Adsl, Adss1, Agl, Aimp2, Airn, Alpk2, Alpk3, Amot, Ampd1, Ankrd1, Ankrd2, Ankrd9, Ap4s1, Apobec2, Arih1,
Arih2, Art1, Asb10, Asb11, Asb2, Asb5, Asb8, Atcayos, Atp2a1, B330016D10Rik, B3galnt2, Bin1, Cacna1s, Cacng1, Cacng6, Cand2, Capn3, Capza2, Carns1, Casq1, Cav3, Cavin4, Ccdc43, Ccng1, Ccnk,
Cdh13, Cdkal1, Cfl2, Chrna1, Chrnb1, Chrne, Cib2, Ckm, Ckmt2, Clcn1, Clip1, Cmya5, Cops5, Coq10a, Coq8a, Coro6, Cox6a2, Cul1, Cul3, Cwf19l2, Ddit4l, Dennd4b, Des, Dhrs7c, Dmd,
Dnaja2, Dnajb5, Dnase1l1, Dusp10, DUSP13, Dusp23, Dvl1, Dym, E2f6, Ehbp1l1, Eif2b1, Fbxo32, Fitm1, Flnc, Foxo4, Fsd2, Fxr1, Gadl1, Gm11716, GM15440, Gm26879, Gm43672, Gm6419, Gys1, Herpud2,
Hhatl, Hjv, Hrc, Hspb2, Hspb3, Hspb6, Hspb7, Ipo13, Itgb1bp2, Jph1, Jph2, Jsrp1, Kansl1l, Kcmf1, Kcna7, Kctd9, Klhl21, Klhl30, Klhl40, Klhl41, Kpna3, Kpna4, Ksr1, Ktn1, Ky,
Lbx1, Ldb3, Lrrc2, Lrrc20, Lrrc38, Mapk12, Mb, Metap2, Mettl22, Mfn1, Mief2, Mkrn2, Mlf1, Mllt3, Mospd1, Mpz, Mrln, Mss51, Mtdh, Mtln, Mustn1, Mybpc1, Mybpc2, Mybph, Myh1,
Myh2, Myh4, Myh7, Myl12a, Myl2, Myl3, Mylk2, Mylk4, Myod1, Myom2, Myom3, Myot, Myoz1, Myoz2, Mypn, Naa50, Ndufs4, Neb, Neurl2, Nfic, Nmrk2, Nol3, Nrap, Obscn, Osgepl1,
Pcgf3, Pdk4, Pdlim3, Perm1, Pfkm, Pgam2, Pgm2, Phka1, Phkb, Phtf2, Pibf1, Pip5k1a, Pkia, Pla2g4e, Plaat1, Plcd4, Plpp7, Popdc1, Popdc2, Popdc3, Ppm1j, Ppp1r27, Ppp2r3a, Prg4, Prkab2,
Prkag3, Prpf19, Prune1, Psmd12, Psmd6, Psmd7, Psmd8, Pstk, Pstpip2, Ptp4a2, Ptp4a3, Pvalb, Pygm, Rbm24, Rilpl1, Rnf115, Rpl3l, Rtn2, Rxylt1, Ryr1, Scn4a, Sgca, Sh3bgr, Sh3rf2, Sir2l1,
Slc16a3, Slc8a3, Smox, Sms, Smtnl1, Smtnl2, Smyd2, Srl, Srpk3, St3gal6, Stac3, Stradb, Strn3, Svil, Sync, Sypl2, Tatdn1, Tbc1d1, Tbx15, Tcap, Thbs4, Tigar, Tmem161a, Tmem182, Tmem38a,
Tmod1, Tmod4, Tnni2, Tnnt3, Tpbgl, Tpm3, Trim54, Trim63, Ttn, Tuba8, Ube2d1, Ugp2, Unc45b, Usp13, Usp15, Usp28, Usp47, Uts2r, Vgll2, Vldlr, Wdr44, Wdr70, Yipf7, Zc3h8, Zcrb1,
Zfp91, Zranb1

Set: MGS1329 Murine male age10to12w gastroc v 17 non muscle tissues GSE9954
Study: GSE9954
